Organism: Homo sapiens
Source: Harmonizome dataset Carcinogenome Chemical Perturbation Carcinogenicity Signatures
Set type: small molecule perturbation
Association: gene-small molecule perturbation associations by differential expression of gene following small molecule perturbation
Measurement: gene expression by L1000 assay

Increased expression (18):
CYCS, RELB, GPATCH8, TERT, HERC6, UBQLN2, CARMIL1, RRS1, NUDT9, BZW2, DYNLT3, CEP57, TIAM1, PRR15L, IKBKE, GARRE1, IL2RG, TMEM126B

Decreased expression (19):
- ZNF586 (zinc finger protein 586)
- ZMIZ1 (zinc finger MIZ-type containing 1)
- CDC20 (cell division cycle 20)
- LDHD (lactate dehydrogenase D)
- HSPB1 (heat shock protein family B (small) member 1)
- HAT1 (histone acetyltransferase 1)
- BNIP3L (BCL2 interacting protein 3 like)
- TRIB3 (tribbles pseudokinase 3)
- KDM3A (lysine demethylase 3A)
- IARS2 (isoleucyl-tRNA synthetase 2, mitochondrial)
- MAPK13 (mitogen-activated protein kinase 13)
- TLR4 (toll like receptor 4)
- HMG20B (high mobility group 20B)
- GNAS (GNAS complex locus)
- EGF (epidermal growth factor)
- OXA1L (OXA1L mitochondrial inner membrane insertase)
- PLEKHJ1 (pleckstrin homology domain containing J1)
- TBX2 (T-box transcription factor 2)
- CCDC15 (coiled-coil domain containing 15)

Gene list: CRCGN014_HEPG2_3H:D15
g-butyrolactone 39.2 um perturbation at 3 h in HEPG2 (Carcinogenome)
